CPC012 PC3 24H-BRD-A50388635-10.0
Homo sapiens, Enrichr library LINCS L1000 Chem Pert

Set type: genes differentially expressed after treatment with a drug or compound
Resource: https://clue.io/

Up-regulated or higher (98):
- PAX4 (paired box 4)
- GTF2H3 (general transcription factor IIH subunit 3)
- GRN (granulin precursor)
- MPIG6B (megakaryocyte and platelet inhibitory receptor G6b)
- AKT1 (AKT serine/threonine kinase 1)
- CD93 (CD93 molecule)
- ABHD2 (abhydrolase domain containing 2, acylglycerol lipase)
- CDC25B (cell division cycle 25B)
- ANK1 (ankyrin 1)
- ARHGAP22 (Rho GTPase activating protein 22)
- CEP76 (centrosomal protein 76)
- WASHC3 (WASH complex subunit 3)
- NFATC3 (nuclear factor of activated T cells 3)
- KIF2C (kinesin family member 2C)
- BIRC2 (baculoviral IAP repeat containing 2)
- RAP1GAP (RAP1 GTPase activating protein)
- HSPA1L (heat shock protein family A (Hsp70) member 1 like)
- SLC27A3 (solute carrier family 27 member 3)
- DYNC1LI2 (dynein cytoplasmic 1 light intermediate chain 2)
- PROM1 (prominin 1)
- CACNG5 (calcium voltage-gated channel auxiliary subunit gamma 5)
- UBQLN2 (ubiquilin 2)
- ALDH1L1 (aldehyde dehydrogenase 1 family member L1)
- JMJD7 (jumonji domain containing 7)
- JPT2 (Jupiter microtubule associated homolog 2)
- GRK6 (G protein-coupled receptor kinase 6)
- CACNG4 (calcium voltage-gated channel auxiliary subunit gamma 4)
- BMP3 (bone morphogenetic protein 3)
- IFNW1 (interferon omega 1)
- NOX4 (NADPH oxidase 4)
- ACTG1 (actin gamma 1)
- AASS (aminoadipate-semialdehyde synthase)
- CA4 (carbonic anhydrase 4)
- H4C4 (H4 clustered histone 4)
- CILP (cartilage intermediate layer protein)
- ABCA4 (ATP binding cassette subfamily A member 4)
- LRRC14 (leucine rich repeat containing 14)
- NRF1 (nuclear respiratory factor 1)
- NOSIP (nitric oxide synthase interacting protein)
- CCL17 (C-C motif chemokine ligand 17)
- KCNJ1 (potassium inwardly rectifying channel subfamily J member 1)
- ITSN1 (intersectin 1)
- IL17RC (interleukin 17 receptor C)
- ACAA2 (acetyl-CoA acyltransferase 2)
- KIF5B (kinesin family member 5B)
- MSX1 (msh homeobox 1)
- FAIM (Fas apoptotic inhibitory molecule)
- ADH5 (alcohol dehydrogenase 5 (class III), chi polypeptide)
- PNMA2 (PNMA family member 2)
- DCAF11 (DDB1 and CUL4 associated factor 11)
- FBXL12 (F-box and leucine rich repeat protein 12)
- CLEC16A (C-type lectin domain containing 16A)
- FLJ42627 (uncharacterized LOC645644)
- APC2 (APC regulator of Wnt signaling pathway 2)
- NOTCH1 (notch receptor 1)
- TRAPPC3 (trafficking protein particle complex subunit 3)
- APOE (apolipoprotein E)
- NRP2 (neuropilin 2)
- LIMCH1 (LIM and calponin homology domains 1)
- TMEM156 (transmembrane protein 156)
- FERMT2 (FERM domain containing kindlin 2)
- ACSF2 (acyl-CoA synthetase family member 2)
- RENBP (renin binding protein)
- ARHGAP19 (Rho GTPase activating protein 19)
- TMEM106C (transmembrane protein 106C)
- ZWINT (ZW10 interacting kinetochore protein)
- BTD (biotinidase)
- VWA7 (von Willebrand factor A domain containing 7)
- IL22RA1 (interleukin 22 receptor subunit alpha 1)
- NKAPD1 (NKAP domain containing 1)
- ATP6V1E1 (ATPase H+ transporting V1 subunit E1)
- HTR5A (5-hydroxytryptamine receptor 5A)
- AKAP13 (A-kinase anchoring protein 13)
- KIF5C (kinesin family member 5C)
- ATP11A (ATPase phospholipid transporting 11A)
- PRY (PTPN13 like Y-linked)
- TMEM230 (transmembrane protein 230)
- CDKN2D (cyclin dependent kinase inhibitor 2D)
- DSG2 (desmoglein 2)
- CASQ1 (calsequestrin 1)
- PLCE1 (phospholipase C epsilon 1)
- APOC4 (apolipoprotein C4)
- FSTL3 (follistatin like 3)
- CPD (carboxypeptidase D)
- ATP2B1 (ATPase plasma membrane Ca2+ transporting 1)
- GABBR2 (gamma-aminobutyric acid type B receptor subunit 2)
- VAV3 (vav guanine nucleotide exchange factor 3)
- CYP2R1 (cytochrome P450 family 2 subfamily R member 1)
- ARMC1 (armadillo repeat containing 1)
- CCR9 (C-C motif chemokine receptor 9)
- XK (X-linked Kx blood group antigen, Kell and VPS13A binding protein)
- CEP72 (centrosomal protein 72)
- TANC2 (tetratricopeptide repeat, ankyrin repeat and coiled-coil containing 2)
- KHDRBS3 (KH RNA binding domain containing, signal transduction associated 3)
- DST (dystonin)
- SNCA (synuclein alpha)
- GOLGA1 (golgin A1)
- BAP1 (BRCA1 associated deubiquitinase 1)

Down-regulated or lower (46):
ARMH3, EIF4G1, MAPKAPK2, CD86, GNAL, FAM120A, BTN3A1, CACNA1I, NRAS, STAT5B, GPATCH3, DEGS1, RXYLT1, CD47, GFI1B, ARHGEF40, DICER1, CIC, TRIB1, ABHD2, CDKL5, CD84, AURKA, APAF1, TFDP1,
GTF2A1, NIPSNAP2, DPP6, OXCT1, UBE3C, FOXG1, BABAM2, GRIN1, PAICS, ASB1, EIF4EBP1, ZNF862, HLA-DRA, ANXA5, LYRM1, NCK2, TMEM242, CDC14A, GPR25, ZNF91, DAXX
